Organism: Mus musculus (genes given as human orthologs)
Source: ChEA3 benchmark signatures
Content: genes that go up after a single transcription factor is knocked out, knocked down or overexpressed (GEO study)

Genes (337):
ABCC1 ABCC9 ABCG4 ABHD5 ACADL ACADSB ACOT2 ACOT7 ACOT9 ACP5 ACSS1 ACTR8 ADAM9 ADAP1 ADCY7 ADH1A ADRA2B AGPAT4 AGTPBP1 AHNAK AIP AKNA ALOX5AP AMN1 ANKIB1
ANO1 ANXA2 ANXA5 ANXA7 APOL6 AQP3 ARAP2 ARFGAP3 ARHGAP10 ARHGDIG ARHGEF1 ARL15 ARL8A ARTN ASB17 ATG4B ATL1 ATP10D ATP11B ATP6V1E2 B3GNT3 BAG1 BAZ1A BBS10 BNIP3
BRCA2 BZW2 C1QTNF12 CAPG CASP7 CAST CASTOR1 CBR1 CCDC141 CCNG2 CD2AP CD37 CD55 CD99L2 CDC42EP4 CDKN1A CECR2 CENPW CEP104 CEP120 CEP97 CFAP57 CHGA CISH CKAP2
CKLF CLCN6 CLIC1 CMPK2 CMTM4 CNOT12 COG1 COLEC10 COX11 CPM CRIP1 CRIP2 CRTAP CRYZ CTNNAL1 CTTNBP2NL CYB5R1 CYP39A1 DCN DCTN6 DFFB DKKL1 DNPH1 DOK4 DYNC1LI2
E2F2 EHBP1L1 EIF1B EIF2AK3 ELAVL3 ELMO3 EML2 ENTPD7 EPHA8 EPS15L1 ERMP1 EZR FAHD1 FAM114A2 FAM220A FAM89B FBXL13 FBXL2 FBXO10 FBXO48 FDX2 FGR FN3K FOLR2 FRAS1
FRRS1 GALNT10 GAS6 GCNT1 GGT1 GKAP1 GLIPR2 GNG2 GOLGA7B GPR150 GPRC5A GSK3A GSS GSTA3 H1-0 HIPK3 HPD HSPA4L HYDIN IFI27 IFI35 IGFBP1 IMMP2L IP6K2 IQGAP1
ISG20 ITGB1BP1 ITPKA JPT1 KCTD20 KDELR3 KDM4C KIF21B KLF3 KLF8 KLHL2 KRIT1 LARP4B LDB1 LGALS3 LILRA6 LILRB1 LILRB4 LIMD1 LIMK2 LMNA LRWD1 LSP1 MAP3K1 MAPRE2
MBOAT1 MBOAT2 MFAP3 MGST3 MICAL1 MIR142 MIR144 MIR15A MIR15B MIR300 MIR380 MIR451A MIR495 MIR543 MOB3A MPPE1 MSN MTHFR MTMR1 MTMR9 MYH7B MYL7 MYO1D MYO1F MYO1G
MYO5A NAB1 NDE1 NEBL NELFCD NET1 NEU3 NR1I3 NRBP2 NRIP3 ORC1 OSBPL1A OSBPL3 OSBPL8 OSBPL9 OTUD1 PABPC1 PADI2 PAK4 PAQR6 PARP4 PAWR PDIA2 PDLIM1 PEPD
PFKP PGAM5 PI4K2B PLD3 PLEC PLEK2 PLEKHA2 PLEKHM3 PLP2 PLXNA2 PMP22 PMS2 PNMA1 PPDPF PPP1R9B PRELID2 PRR13 PRUNE2 PSMB5 PSMF1 PTDSS1 PTGR3 PYCR2 RALGAPA2 RAP1GAP2
RAPGEF4 RBMS1 REEP5 RGCC RHBDF2 RHOC RHPN2 RNASEL RNF19B RNH1 RPL14 RRAGD RSAD2 RTN4 S100A10 S100A8 S100A9 SAMD9L SEMA3A SETD3 SETD4 SGCB SGMS2 SHISAL2B SHROOM2
SIDT2 SIKE1 SIMC1 SLC25A24 SLC26A1 SLC2A4 SLC35G1 SLC52A3 SLC66A3 SNX15 SOCS2 SOWAHC SOX11 SPARCL1 SPI1 SUN1 SVIP SYF2 SYNE3 TAPBP TBCCD1 TEP1 TFCP2 THSD7B TINAGL1
TM2D2 TMEM123 TMEM134 TMSB10 TMX4 TPPP3 TREML2 TRIM13 TRPM6 TRPV2 TSHZ1 TSPAN14 TSPO TSPO2 TUBE1 TXNL4B UBASH3B UBE2J1 UBE2W UCK2 UNC13D UPF1 USP44 UVSSA VASP
VEZT VIM WBP2 WDR81 WDR91 WHAMM XIST ZDHHC2 ZFP28 ZFP62 ZNHIT6 ZNRF2

Experiment: KLF3 KO MOUSE GSE35592 CREEDSID GENE 2672 UP
